Organism: Homo sapiens
Source: Harmonizome dataset CMAP Signatures of Differentially Expressed Genes for Small Molecules
Set type: small molecule perturbation
Association: gene-small molecule associations by differential expression of gene following small molecule perturbation
Measurement: gene expression by microarray

Increased expression (98):
ACADSB VIPR1 KCTD17 VLDLR PIK3CD ADAM22 IL23A DBF4B APOE CSRP3 SCGB2A1 SETBP1 LHX6 DNAH3 MMP15 AMT HMGN5 EPB41L3 L3MBTL1 CYP1A1 VPS33A MAP1A SUGP1 CCL21 CSHL1
SLC22A7 MAOA PSMB1 SYT5 RAG2 SLC7A8 RIMS2 RAD51 EYA3 HTR7 SLC25A21 TRIO TAF9B CXCL3 KCNE2 FZR1 SLC25A16 UBXN1 CAMSAP1 EGR1 CLEC10A MNMIP1 NRF1 EPHX2 TCL6
PRKD3 ARPIN TBX10 ADGRB2 POU6F1 IGF2BP3 WWP2 AMH C2orf68 CYP1B1 ARFGEF2 HOXD13 TTLL5 CDKN1C TAB1 RBMY2FP MED25 ALDH6A1 MRAS CARD9 TSPYL2 TECPR2 INKA2 SEMA4A SCUBE3
DCX MMP14 ASCL1 MALT1 ITGB7 EIF4G2 CADM4 HES2 TYMS XYLT2 FLRT3 POM121L9P CIZ1 CD96 HFE SOX2 ZFTRAF1 TAGLN TOP3A ST3GAL6 MYCNOS CCPG1 MCPH1

Decreased expression (98):
ABCC4 ABHD14A AKAP17A ALG12 ANP32A-IT1 ANPEP ARHGAP45 ARHGEF3 B9D2 BAK1 BFSP1 BMP4 BPHL C14orf132 CAPG CASZ1 CBX7 CCDC85C CEBPA CYB5R1 DMC1 DYRK3 ETAA1 EXO5 FBXW12
FOXA1 GDAP1 GHR H2BC7 IER2 INCENP ITGA3 KATNBL1 KCNK15 KCTD15 KIAA0894 KYAT1 LAMB1 LHPP LY6D LYPD1 LYPLA2P1 MAMLD1 MAST3 MCOLN3 MINDY1 MRPL44 MRPS18C MVD MYC
NAG18 NFE2L3 PALS2 PARD6A PC PGP PIM2 PLD2 PLEKHA1 PODXL2 POLH PRPH RBL1 RBM42 RNF43 ROBO1 RP2 RPL23AP7 SAMD9 SCGB2A2 SETD1A SIRT2 SLC17A5 SLC2A6 SMARCD3
SNAPC2 SOX12 SPINK4 SYBU TESC TMEM121 TMEM254 TMPRSS3 TRMU UBQLN4 UGGT2 USP27X USP5 VGF WDCP YEATS4 ZBTB48 ZKSCAN3 ZNF35 ZNF516 ZNF552 ZNF675 ZNF76

Set: carbamazepine-919
